Twas truth metabolite set causal, PMC7010967 (Table1)
Homo sapiens, Enrichr library Table Mining of CRISPR Studies

Study: PMC7010967
Set type: hits from tables of published CRISPR screens

Genes (26):
- MCCC1 (methylcrotonyl-CoA carboxylase subunit 1)
- SLC7A6 (solute carrier family 7 member 6)
- SLC7A5 (solute carrier family 7 member 5)
- SLC5A11 (solute carrier family 5 member 11)
- BHMT (betaine--homocysteine S-methyltransferase)
- OPLAH (5-oxoprolinase, ATP-hydrolysing)
- SLC22A4 (solute carrier family 22 member 4)
- FADS2 (fatty acid desaturase 2)
- GGT1 (gamma-glutamyltransferase 1)
- PSPH (phosphoserine phosphatase)
- SLC16A10 (solute carrier family 16 member 10)
- GOT2 (glutamic-oxaloacetic transaminase 2)
- SLC6A12 (solute carrier family 6 member 12)
- SLC1A4 (solute carrier family 1 member 4)
- GCDH (glutaryl-CoA dehydrogenase)
- CPS1 (carbamoyl-phosphate synthase 1)
- HAO2 (hydroxyacid oxidase 2)
- GMPR (guanosine monophosphate reductase)
- SLC16A9 (solute carrier family 16 member 9)
- CPT2 (carnitine palmitoyltransferase 2)
- KYAT1 (kynurenine aminotransferase 1)
- SLC2A9 (solute carrier family 2 member 9)
- SLC22A5 (solute carrier family 22 member 5)
- SLC7A9 (solute carrier family 7 member 9)
- ALDH18A1 (aldehyde dehydrogenase 18 family member A1)
- PHGDH (phosphoglycerate dehydrogenase)
